mesoridazine-1725
Homo sapiens, Enrichr library Old CMAP

Set type: genes differentially expressed after treatment with a drug or compound
Resource: http://www.broadinstitute.org/cmap/

Up-regulated or higher (100):
- ABCA2 (ATP binding cassette subfamily A member 2)
- ABCF2 (ATP binding cassette subfamily F member 2)
- ABL2 (ABL proto-oncogene 2, non-receptor tyrosine kinase)
- ACAP1 (ArfGAP with coiled-coil, ankyrin repeat and PH domains 1)
- AGRP (agouti related neuropeptide)
- ALPK1 (alpha kinase 1)
- APLP2 (amyloid beta precursor like protein 2)
- ARHGEF11 (Rho guanine nucleotide exchange factor 11)
- ASPH (aspartate beta-hydroxylase)
- ATP6V0E1 (ATPase H+ transporting V0 subunit e1)
- BAD (BCL2 associated agonist of cell death)
- BCL6 (BCL6 transcription repressor)
- BICDL1 (BICD family like cargo adaptor 1)
- BMP1 (bone morphogenetic protein 1)
- CA5BP1 (carbonic anhydrase 5B pseudogene 1)
- CACNG4 (calcium voltage-gated channel auxiliary subunit gamma 4)
- CAMSAP1 (calmodulin regulated spectrin associated protein 1)
- CCDC186 (coiled-coil domain containing 186)
- CCS (copper chaperone for superoxide dismutase)
- CDC42BPA (CDC42 binding protein kinase alpha)
- CDK10 (cyclin dependent kinase 10)
- CNGB3 (cyclic nucleotide gated channel subunit beta 3)
- COMMD4 (COMM domain containing 4)
- CYP2A6 (cytochrome P450 family 2 subfamily A member 6)
- DIO2 (iodothyronine deiodinase 2)
- DXO (decapping exoribonuclease)
- EMC9 (ER membrane protein complex subunit 9)
- FASTK (Fas activated serine/threonine kinase)
- FBXL15 (F-box and leucine rich repeat protein 15)
- FBXO42 (F-box protein 42)
- FCN3 (ficolin 3)
- FGFBP1 (fibroblast growth factor binding protein 1)
- FLJ42627 (uncharacterized LOC645644)
- FLVCR2 (FLVCR choline and putative heme transporter 2)
- FOXA2 (forkhead box A2)
- GGA2 (golgi associated, gamma adaptin ear containing, ARF binding protein 2)
- GP2 (glycoprotein 2)
- GSDMD (gasdermin D)
- HDAC5 (histone deacetylase 5)
- HP1BP3 (heterochromatin protein 1 binding protein 3)
- IFIT2 (interferon induced protein with tetratricopeptide repeats 2)
- IL27RA (interleukin 27 receptor subunit alpha)
- IL6R (interleukin 6 receptor)
- IL9R (interleukin 9 receptor)
- ITGA7 (integrin subunit alpha 7)
- KLF12 (KLF transcription factor 12)
- KLF6 (KLF transcription factor 6)
- KLK5 (kallikrein related peptidase 5)
- KLK8 (kallikrein related peptidase 8)
- KRT18 (keratin 18)
- LMTK1 (lemur tail kinase 1)
- MAP3K12 (mitogen-activated protein kinase kinase kinase 12)
- MAP3K9 (mitogen-activated protein kinase kinase kinase 9)
- MCC (MCC regulator of Wnt signaling pathway)
- MED20 (mediator complex subunit 20)
- MINK1 (misshapen like kinase 1)
- MVK (mevalonate kinase)
- MYO9B (myosin IXB)
- NECTIN2 (nectin cell adhesion molecule 2)
- NOC4L (nucleolar complex associated 4 homolog)
- NOP16 (NOP16 nucleolar protein)
- OR2H2 (olfactory receptor family 2 subfamily H member 2)
- OSGIN2 (oxidative stress induced growth inhibitor family member 2)
- PARP16 (poly(ADP-ribose) polymerase family member 16)
- PARP3 (poly(ADP-ribose) polymerase family member 3)
- PATZ1 (POZ/BTB and AT hook containing zinc finger 1)
- PBXIP1 (PBX homeobox interacting protein 1)
- PDCD6 (programmed cell death 6)
- PDLIM2 (PDZ and LIM domain 2)
- PF4 (platelet factor 4)
- PHF24 (PHD finger protein 24)
- PHF8 (PHD finger protein 8)
- POLG (DNA polymerase gamma, catalytic subunit)
- PPP2R3A (protein phosphatase 2 regulatory subunit B''alpha)
- PTPN18 (protein tyrosine phosphatase non-receptor type 18)
- PTX3 (pentraxin 3)
- RAB4B (RAB4B, member RAS oncogene family)
- RASGRP2 (RAS guanyl releasing protein 2)
- RHOT2 (ras homolog family member T2)
- RPL10 (ribosomal protein L10)
- RPL7 (ribosomal protein L7)
- SENP3 (SUMO specific peptidase 3)
- SIRAL2 (SIR2 antiphage like 2)
- SLC35E3 (solute carrier family 35 member E3)
- SLC7A4 (solute carrier family 7 member 4)
- SMAD3 (SMAD family member 3)
- SMG7 (SMG7 nonsense mediated mRNA decay factor)
- SPR (sepiapterin reductase)
- SUGP1 (SURP and G-patch domain containing 1)
- SZRD1 (SUZ RNA binding domain containing 1)
- TBXA2R (thromboxane A2 receptor)
- THY1 (Thy-1 cell surface antigen)
- TMPRSS5 (transmembrane serine protease 5)
- TMT1A (thiol methyltransferase 1A)
- TNFRSF21 (TNF receptor superfamily member 21)
- TRPM3 (transient receptor potential cation channel subfamily M member 3)
- UPF1 (UPF1 RNA helicase and ATPase)
- USF2 (upstream transcription factor 2, c-fos interacting)
- VAC14 (VAC14 component of PIKFYVE complex)
- WNT16 (Wnt family member 16)

Down-regulated or lower (100):
ABCA11P ACP6 ACSL4 ANKRA2 AP5S1 APOBR ATP8B1 BAP1 BST2 C10orf88 CARM1 CBR1 CFAP74 CHRNB2 CIRSR CISD1 COA7 CPOX CSGALNACT2 CTDNEP1 CYCS DENND4A DNAJC3 DRAP1 EEF1AKMT3
EMD ERF FBXO46 FLCN FOXK2 FUBP3 GTF2F2 HAAO IGFLR1 IL24 IL4R IMPACT KCTD3 LOC646808 MINDY3 MRPL19 MTHFS MYL12A MYO5C NACC2 NCOA6 NDST2 NECAB3 NFS1 NHEJ1
NRGN NSUN3 OVGP1 PARG PCNA PES1 PKMYT1 POTEKP PPARG PRRC1 PRTN3 PSMC4 PSMG1 PTPN9 RCBTB1 RPS14P3 RWDD3 SAMHD1 SCAMP5 SDHAF3 SEC61B SFMBT1 SH3GL1 SLC25A22 SLC39A1
STAG3L1 STRA13 STXBP3 TAF12 TAF2 TENT5A TIMCC TMEM115 TMEM14A TRAPPC11 TRPM2 TSC22D1 TSPYL2 TUBA3C UBAC1 WFDC2 YARS1 YARS2 ZC3H3 ZCCHC8 ZEB2 ZFP36 ZNF250 ZNF268 ZNF8
